Organism: Homo sapiens
Source: Enrichr library LINCS L1000 Chem Pert
Set type: genes differentially expressed after treatment with a drug or compound
Resource: https://clue.io/

Up-regulated or higher (62):
- ERG28 (ergosterol biosynthesis 28 homolog)
- S100A2 (S100 calcium binding protein A2)
- VDAC1 (voltage dependent anion channel 1)
- INSIG1 (insulin induced gene 1)
- TMEM97 (transmembrane protein 97)
- HMGCS1 (3-hydroxy-3-methylglutaryl-CoA synthase 1)
- HMGCR (3-hydroxy-3-methylglutaryl-CoA reductase)
- NEAT1 (nuclear paraspeckle assembly transcript 1)
- IDI1 (isopentenyl-diphosphate delta isomerase 1)
- LSS (lanosterol synthase)
- HSD17B7 (hydroxysteroid 17-beta dehydrogenase 7)
- PIK3R1 (phosphoinositide-3-kinase regulatory subunit 1)
- ACAT2 (acetyl-CoA acetyltransferase 2)
- MSMO1 (methylsterol monooxygenase 1)
- TSC22D3 (TSC22 domain family member 3)
- TIMP3 (TIMP metallopeptidase inhibitor 3)
- RDH11 (retinol dehydrogenase 11)
- PEA15 (proliferation and apoptosis adaptor protein 15)
- MTSS1 (MTSS I-BAR domain containing 1)
- AK4 (adenylate kinase 4)
- FADS1 (fatty acid desaturase 1)
- SERPINA1 (serpin family A member 1)
- ELOVL6 (ELOVL fatty acid elongase 6)
- FADS2 (fatty acid desaturase 2)
- DHCR24 (24-dehydrocholesterol reductase)
- SLC7A7 (solute carrier family 7 member 7)
- IDH1 (isocitrate dehydrogenase (NADP(+)) 1)
- SQLE (squalene epoxidase)
- GATA3 (GATA binding protein 3)
- CYP1B1 (cytochrome P450 family 1 subfamily B member 1)
- DHCR7 (7-dehydrocholesterol reductase)
- NSDHL (NAD(P) dependent 3-beta-hydroxysteroid dehydrogenase NSDHL)
- FDPS (farnesyl diphosphate synthase)
- FDFT1 (farnesyl-diphosphate farnesyltransferase 1)
- RGS4 (regulator of G protein signaling 4)
- EBP (EBP cholestenol delta-isomerase)
- ACSL3 (acyl-CoA synthetase long chain family member 3)
- SCD (stearoyl-CoA desaturase)
- PSPH (phosphoserine phosphatase)
- SLC2A6 (solute carrier family 2 member 6)
- KLF6 (KLF transcription factor 6)
- SREBF2 (sterol regulatory element binding transcription factor 2)
- CCNA1 (cyclin A1)
- CTSV (cathepsin V)
- BEX1 (brain expressed X-linked 1)
- MFAP5 (microfibril associated protein 5)
- SC5D (sterol-C5-desaturase)
- NEU1 (neuraminidase 1)
- COL11A1 (collagen type XI alpha 1 chain)
- PSAT1 (phosphoserine aminotransferase 1)
- ALDOC (aldolase, fructose-bisphosphate C)
- CYP51A1 (cytochrome P450 family 51 subfamily A member 1)
- NREP (neuronal regeneration related protein)
- LPIN1 (lipin 1)
- LDLR (low density lipoprotein receptor)
- IL17RB (interleukin 17 receptor B)
- SERINC5 (serine incorporator 5)
- ACSL1 (acyl-CoA synthetase long chain family member 1)
- SPP1 (secreted phosphoprotein 1)
- RAB29 (RAB29, member RAS oncogene family)
- PRSS2 (serine protease 2)
- FASN (fatty acid synthase)

Down-regulated or lower (41):
PDE4B, POLR2I, FCGBP, GREM1, ADH1B, NMU, CXCL8, TNC, SELENBP1, MAPK13, WNT5A, EPS8, TFPI2, UGDH, CAV1, ANGPTL4, H1-2, ALDH3A1, KCNS3, SPAG6, CAV2, MT1M, SPINK5, RGS2, NR4A2,
PON3, CLEC2B, TGM2, WWTR1, HES1, F3, THBD, IL1R2, ABCA1, NETO2, USP6NL, PSENEN, NAMPT, KCNJ15, EXOSC4, COL15A1

Gene list: LJP006 A549 24H-PD-173074-10
